Organism: Homo sapiens
Source: Harmonizome dataset Carcinogenome Chemical Perturbation Carcinogenicity Signatures
Set type: small molecule perturbation
Association: gene-small molecule perturbation associations by differential expression of gene following small molecule perturbation
Measurement: gene expression by L1000 assay

Increased expression (10):
GRB10, TIPARP, IL1B, RALA, HBA1, RPP38, EDN1, CGRRF1, ID2, PLSCR3

Decreased expression (7):
SLC35F2, BASP1, NPDC1, STXBP2, GDF15, DUSP14, CANT1

Gene set: CRCGN016_MCF10A.WT.HP_24H:M13
benzo(b)fluoranthene 98.8 um perturbation at 24 h in MCF10A.WT.HP (Carcinogenome)
